Organism: Homo sapiens
Source: Harmonizome dataset CMAP Signatures of Differentially Expressed Genes for Small Molecules
Set type: small molecule perturbation
Association: gene-small molecule associations by differential expression of gene following small molecule perturbation
Measurement: gene expression by microarray

Increased expression (98):
HIRA, CDIP1, URB1, PDE6B, SLC1A7, CLTA, PMEL, TSC2, ZC4H2, BAX, ARHGEF28, SAFB, PBXIP1, NBL1, ZNF702P, CXCR6, FAIM2, CHST5, ELL2, PER1, ABCB4, CACNB1, ATP1B2, NKX2-8, CACNA1I,
KHDRBS1, APOC4, CTRC, RAPGEF5, DGCR8, CCL5, SIM2, SAYSD1, FGFBP1, PIP5K1A, PKP1, N4BP2L2-IT2, GALNT3, AP3B2, RAP1GAP, PCDH7, IGLJ3, ELN, SECTM1, PAPPA2, APOBEC3C, ARL3, WNT16, PRSS3, ASMT,
SUGP1, GUSBP3, DUSP6, POLL, CTSZ, MXRA5, RPL23AP53, PRDM12, CACNA2D1, PPP3R1, P3H2, GRM7, CCZ1, SOX10, CYB5R2, CFAP410, MAS1, SIGLEC7, SLC25A37, APOL6, AGMAT, CLSTN3, SLC2A3, ICA1, ELAVL4,
MYL4, ZNF280A, CACNG1, TEX14, BIRC3, NUP88, KREMEN2, MAGEC1, RUNX1, ANTXR1, TBC1D1, RAB11FIP3, CCNJL, LRP1B, C11orf16, UPF3A, SSTR5, FOXG1, NHLH2, RGS14, COL1A1, EPN1, ERCC2

Decreased expression (96):
- A2M (alpha-2-macroglobulin)
- ABCB8 (ATP binding cassette subfamily B member 8)
- ABHD4 (abhydrolase domain containing 4, N-acyl phospholipase B)
- ARC (activity regulated cytoskeleton associated protein)
- ATAT1 (alpha tubulin acetyltransferase 1)
- ATP8B2 (ATPase phospholipid transporting 8B2)
- BAHD1 (bromo adjacent homology domain containing 1)
- BAP1 (BRCA1 associated deubiquitinase 1)
- BMP10 (bone morphogenetic protein 10)
- CATSPERZ (catsper channel auxiliary subunit zeta)
- CDHR2 (cadherin related family member 2)
- CES3 (carboxylesterase 3)
- CFHR4 (complement factor H related 4)
- CIDEB (cell death inducing DFFA like effector b)
- CILP (cartilage intermediate layer protein)
- CLCN6 (Cl-/H+ antiporter 6)
- CLIP4 (CAP-Gly domain containing linker protein family member 4)
- DCBLD2 (discoidin, CUB and LCCL domain containing 2)
- DGKE (diacylglycerol kinase epsilon)
- DOK5 (docking protein 5)
- DSCAM (DS cell adhesion molecule)
- FAM120C (family with sequence similarity 120 member C)
- FAM76A (family with sequence similarity 76 member A)
- FILIP1L (filamin A interacting protein 1 like)
- FKBP5 (FKBP prolyl isomerase 5)
- FLJ11710
- GAST (gastrin)
- GMIP (GEM interacting protein)
- GPR143 (G protein-coupled receptor 143)
- GPR27 (G protein-coupled receptor 27)
- GREB1L (GREB1 like retinoic acid receptor coactivator)
- H4C5 (H4 clustered histone 5)
- H4C6 (H4 clustered histone 6)
- HDAC5 (histone deacetylase 5)
- HROB (homologous recombination factor with OB-fold)
- IFI6 (interferon alpha inducible protein 6)
- IL1RAPL2 (interleukin 1 receptor accessory protein like 2)
- KCNK5 (potassium two pore domain channel subfamily K member 5)
- KCNN1 (potassium calcium-activated channel subfamily N member 1)
- KCNQ3 (potassium voltage-gated channel subfamily Q member 3)
- KHDRBS3 (KH RNA binding domain containing, signal transduction associated 3)
- KIF13A (kinesin family member 13A)
- KMT5A (lysine methyltransferase 5A)
- LMO7 (LIM domain 7)
- MAP9 (microtubule associated protein 9)
- MAPK8 (mitogen-activated protein kinase 8)
- MAPKBP1 (mitogen-activated protein kinase binding protein 1)
- NOL10 (nucleolar protein 10)
- NOTCH4 (notch receptor 4)
- NPFFR1 (neuropeptide FF receptor 1)
- NPY4R (neuropeptide Y receptor Y4)
- OCA2 (OCA2 melanosomal transmembrane protein)
- ODAD2 (outer dynein arm docking complex subunit 2)
- OR2B6 (olfactory receptor family 2 subfamily B member 6)
- OR7E156P (olfactory receptor family 7 subfamily E member 156 pseudogene)
- OVOL1 (ovo like transcriptional repressor 1)
- PLA2G4C (phospholipase A2 group IVC)
- PLEKHO2 (pleckstrin homology domain containing O2)
- PLPPR1 (phospholipid phosphatase related 1)
- PMCHL1 (pro-melanin concentrating hormone like 1 (pseudogene))
- PPP1R9A (protein phosphatase 1 regulatory subunit 9A)
- PRKCE (protein kinase C epsilon)
- PSG4 (pregnancy specific beta-1-glycoprotein 4)
- PTPRM (protein tyrosine phosphatase receptor type M)
- PYHIN1 (pyrin and HIN domain family member 1)
- RFPL3 (ret finger protein like 3)
- RHBDD3 (rhomboid domain containing 3)
- RLN1 (relaxin 1)
- RND1 (Rho family GTPase 1)
- RNF126P1 (ring finger protein 126 pseudogene 1)
- RNF208 (ring finger protein 208)
- RNPEPL1 (arginyl aminopeptidase like 1)
- RPAP1 (RNA polymerase II associated protein 1)
- SAA4 (serum amyloid A4, constitutive)
- SERPINA5 (serpin family A member 5)
- SERPINI1 (serpin family I member 1)
- SLC10A1 (solute carrier family 10 member 1)
- SLC25A23 (solute carrier family 25 member 23)
- SLC2A9 (solute carrier family 2 member 9)
- SLC7A2 (solute carrier family 7 member 2)
- SLC8B1 (solute carrier family 8 member B1)
- SPRR1B (small proline rich protein 1B)
- SPTBN2 (spectrin beta, non-erythrocytic 2)
- TGFBR1 (transforming growth factor beta receptor 1)
- TLR5 (toll like receptor 5)
- TM4SF5 (transmembrane 4 L six family member 5)
- TRAIP (TRAF interacting protein)
- TTLL1 (TTL family tubulin polyglutamylase complex subunit L1)
- TYRP1 (tyrosinase related protein 1)
- UBXN6 (UBX domain protein 6)
- YY2 (YY2 transcription factor)
- ZDHHC14 (zDHHC palmitoyltransferase 14)
- ZNF442 (zinc finger protein 442)
- ZNF446 (zinc finger protein 446)
- ZNF484 (zinc finger protein 484)
- ZNF639 (zinc finger protein 639)

Set: sulfadimidine-3940
